# CPC004 HA1E 6H-prochlorperazine edisylate-10.0

Organism: Homo sapiens
Source: Enrichr library LINCS L1000 Chem Pert
Set type: genes differentially expressed after treatment with a drug or compound
Resource: https://clue.io/

Up-regulated or higher (55):
AAK1, ABCB6, ABCC3, AK2, ALOX5AP, AOAH, APEH, ARHGAP28, ARPC2, ATN1, BATF, CA12, CACYBP, CBFA2T2, CCKAR, CCL19, CCNC, CCR3, CLPX, CNOT3, CNOT8, CPNE6, CRBN, CREB1, DSG2,
ECD, GAR1, HCG4B, HEMK1, HUNK, HUS1, IGHM, KDM3A, KLHL20, KRT31, L1CAM, MAB21L1, MFNG, MTHFD2, NAXD, NOTCH1, NPAS2, NRIP3, P2RY2, PLXDC1, PRPF18, PTBP2, RFPL2, SLC30A10, SLC38A6,
SRC, TAF6, TALDO1, TANC2, TAX1BP1

Down-regulated or lower (29):
- IL17RB (interleukin 17 receptor B)
- PSMC3IP (PSMC3 interacting protein)
- DR1 (down-regulator of transcription 1)
- KIF18B (kinesin family member 18B)
- SH3BP5 (SH3 domain binding protein 5)
- CACNG4 (calcium voltage-gated channel auxiliary subunit gamma 4)
- CHAT (choline O-acetyltransferase)
- CPS1-IT1 (CPS1 intronic transcript 1)
- BCLAF1 (BCL2 associated transcription factor 1)
- CEP85 (centrosomal protein 85)
- ARID5B (AT-rich interaction domain 5B)
- F11R (F11 receptor)
- CDC40 (cell division cycle 40)
- XBP1 (X-box binding protein 1)
- PTPRK (protein tyrosine phosphatase receptor type K)
- ADCY2 (adenylate cyclase 2)
- APBB2 (amyloid beta precursor protein binding family B member 2)
- CHPF2 (chondroitin polymerizing factor 2)
- ARL4C (ARF like GTPase 4C)
- CLDN7 (claudin 7)
- SHTN1 (shootin 1)
- HAVCR1 (hepatitis A virus cellular receptor 1)
- ZNF451 (zinc finger protein 451)
- EZH2 (enhancer of zeste 2 polycomb repressive complex 2 subunit)
- HLA-DMA (major histocompatibility complex, class II, DM alpha)
- CHMP1B (charged multivesicular body protein 1B)
- DTNA (dystrobrevin alpha)
- CNPY2 (canopy FGF signaling regulator 2)
- SYK (spleen associated tyrosine kinase)
